CPC020 HA1E 6H-doxycycline-10.0
Homo sapiens, Enrichr library LINCS L1000 Chem Pert

Set type: genes differentially expressed after treatment with a drug or compound
Resource: https://clue.io/

Up-regulated or higher (42):
- AAK1 (AP2 associated kinase 1)
- ABCC8 (ATP binding cassette subfamily C member 8)
- ABI2 (abl interactor 2)
- BDH2 (3-hydroxybutyrate dehydrogenase 2)
- CEP104 (centrosomal protein 104)
- CRY2 (cryptochrome circadian regulator 2)
- CUL9 (cullin 9)
- DDX19A (DEAD-box helicase 19A)
- DNAJB4 (DnaJ heat shock protein family (Hsp40) member B4)
- DNTTIP2 (deoxynucleotidyltransferase terminal interacting protein 2)
- DPF2 (double PHD fingers 2)
- DSP (desmoplakin)
- ECE2 (endothelin converting enzyme 2)
- EIF4B (eukaryotic translation initiation factor 4B)
- ELK4 (ETS transcription factor ELK4)
- GPRASP3 (G protein-coupled receptor associated sorting protein family member 3)
- GYS1 (glycogen synthase 1)
- HLA-DRA (major histocompatibility complex, class II, DR alpha)
- ID4 (inhibitor of DNA binding 4)
- IER3IP1 (immediate early response 3 interacting protein 1)
- IL27RA (interleukin 27 receptor subunit alpha)
- INO80B (INO80 complex subunit B)
- IQCH (IQ motif containing H)
- ITGA8 (integrin subunit alpha 8)
- ITGB4 (integrin subunit beta 4)
- ITGB5 (integrin subunit beta 5)
- KAT8 (lysine acetyltransferase 8)
- KDM3A (lysine demethylase 3A)
- KLHL27 (kelch like family member 27)
- MFNG (MFNG O-fucosylpeptide 3-beta-N-acetylglucosaminyltransferase)
- MTCL1 (microtubule crosslinking factor 1)
- NALF2 (NALCN channel auxiliary factor 2)
- NPR2 (natriuretic peptide receptor 2)
- NRG1 (neuregulin 1)
- PDE6G (phosphodiesterase 6G)
- PSMF1 (proteasome inhibitor subunit 1)
- PTPN13 (protein tyrosine phosphatase non-receptor type 13)
- PTPN22 (protein tyrosine phosphatase non-receptor type 22)
- PTPRO (protein tyrosine phosphatase receptor type O)
- RACGAP1 (Rac GTPase activating protein 1)
- STX1A (syntaxin 1A)
- TGM4 (transglutaminase 4)

Down-regulated or lower (43):
ABHD5, ADAM17, ADD3, AGL, AKIRIN2-AS1, AKR1A1, ANKMY1, APIP, ATXN10, ATXN7L1, BAZ2A, BCLAF1, BOP1, C5, CACNB1, CACNB2, CARMIL1, CAT, CCKBR, CCL18, CDC40, CHRNB3, CLEC4A, COPZ1, DHRS2,
EDEM3, EPHA3, EVA1B, FAHD2A, FKBP1A, FXYD5, FZD7, GGA1, GPATCH8, GUF1, HEMK1, HYOU1, ITM2B, NFKBIE, PAGR1, STAMBP, TMEM106C, ZNF174
